Organism: Homo sapiens
Source: Enrichr library L1000 Kinase and GPCR Perturbations
Set type: genes differentially expressed after knockdown, knockout, mutation or overexpression of the named gene
Resource: https://clue.io/

Up-regulated or higher (300):
ABCC2, ABHD6, ACTR1A, ADAMTS13, AGPAT3, AGRN, AGRP, AKT2, ALX1, ALX3, ANKLE2, APAF1, APOL5, APOOL, ARAP1, ARHGAP4, ARHGEF4, ARMCX5, ASCL3, ATAD5, ATP10B, ATP5MC1, AVPR1B, B9D2, BAG6,
BMP10, BNIP1, CACTIN, CASP9, CATSPERZ, CCL13, CCNT1, CHIA, CHRNB2, CLDN6, CLSPN, CMKLR2, CNMD, CNNM2, CNOT4, COA4, CPSF1, CRTC1, CRYAB, CXXC4, CYLD, CYP19A1, CYP46A1, DAXX, DBT,
DDX27, DEF8, DEFA5, DERL2, DIAPH1, DIDO1, DKC1, DNAAF5, DNAJC6, DRD5, DSG3, DUSP11, DYRK3, EDA, EEF1A1, EIF3L, EIF3M, EIF4G1, EOLA1, EOLA2, EPAS1, EPS15L1, ERI2, FABP7, FBL,
FBXL15, FCER1A, FEM1B, FGF23, FLNB, FTO, GABRB2, GAR1, GBX1, GDAP2, GDPD5, GFM1, GH2, GOLGB1, GPC1, GPR135, GPR4, GPX5, GRID2, GRIN1, GTPBP4, H2BC12L, HACL2, HCG4, HERC2P3,
HHIPL2, HOXB8, HOXC8, HOXD9, HPS1, HS3ST3B1, HS6ST1, HSPD1, HTR4, HTR5A, IFT122, IFT74, IGFBP6, IQCK, IRX4, ISG20L2, KCNA2, KCNG1, KCNJ5, KCNK13, KCNQ2, KCNS1, KHDC4, KHDRBS2, KHK,
KIR3DL3, KLF12, KLHL28, KLHL35, KRI1, KRT19P2, LAX1, LILRB5, LMX1B, LOC257152, LOC400084, LOC441601, LPAL2, LRP2BP, LRRC41, LSS, LUC7L, LUZP4, MAMLD1, MAP4K1, MAU2, MC3R, ME2, MED25, MINK1,
MMP17, MNX1, MOK, MPI, MPP2, MRPL40, MRPL42, MSH3, MTHFR, MVK, MYH14, MYH15, MYO1D, NDUFB3, NFKBIB, NKG7, NMUR1, NOL12, NOL7, NPPA, NR2C2, NR3C1, NRG2, NUBPL, NUDC,
OLIG2, OPRK1, OR1F2P, OR2F2, P2RX2, PCDH12, PCDHA2, PCSK6, PDHA2, PDYN, PEMT, PEX11A, PFKFB2, PHYHIP, PIAS4, PIGN, PIK3C2A, PIN4, PITPNM3, PLAC1, PMAIP1, POLR1C, POLR3E, PPIA, PPP1R10,
PPP3CC, PPWD1, PRKAB2, RABGGTA, RAPGEF1, RASA4, RAX, RBM22, RENBP, RFX1, RIOK2, RNF17, ROBO4, RPL23A, RPL32, RPL41, RPLP1, RPP40, RPS10, RPS15, RPS15A, RPS18, RPS24, RRP12, RSRC2,
S100A6, SASH1, SCARB1, SCRG1, SH3BP5, SIAH1, SIRPG, SKIC8, SLC12A1, SLC25A4, SLC3A2, SLC49A3, SLC52A1, SLCO2A1, SMAD2, SMARCA5, SNORA21, SNRK, SNRNP70, SNRPA1, SOCS1, SOCS7, SPEN, SPPL2B, SRP54,
SSTR3, ST8SIA5, STRAP, STXBP5L, SUPT3H, SUPT5H, SYNGR4, SYNPO2L, TBC1D2B, TBC1D8B, TEK, TEX13A, THOP1, TMEM87A, TNFSF11, TPSD1, TPT1, TRADD, TRAP1, TRAPPC9, TRPC2, TSHZ2, TSPO2, TUB, TUBA8,
UBE3B, UBTF, UCHL3, UFC1, UGGT2, USP29, UTP14A, VAC14, VAV3, VEZT, VPS53, WDR46, WDR7, WDR73, WIZ, WNT6, XAB2, YJU2, ZBTB43, ZIC4, ZNF266, ZNF518A, ZNF571, ZNHIT2, ZNRD2

Down-regulated or lower (300):
CYB5R2, DSPP, SDAD1, STEAP1B, UPK3A, UBASH3A, NAAA, APOBEC2, CNTNAP3B, ETV4, RXFP3, ADARB1, CYP1A1, WDR76, MMD, ZNF107, SQSTM1, SORBS1, NDUFAF5, HNRNPC, TMEM50A, SYN3, RTEL1, NUS1P3, CPNE6,
DMTN, MMP20, COG2, WDR62, HMGA1, FANCG, TIA1, RNF216, ITGB5, TOR1AIP1, ADRA1D, SHH, CACNB3, RMND1, KCNC2, SAXO6, USP21, INSIG1, PCMT1, CCN1, LRRC8E, CAVIN2, SORBS2, CLTA, PAQR6,
TAL1, SLC25A24, AKAP11, PCDHGA11, APC2, RPL39, LOC100288594, F2RL3, GRK2, MYL6, TAPBP, HLA-F, RRP15, GMNN, SLC6A5, PHF2, DNM2, RFX3, TIMELESS, RIMS3, SP140, LRRC1, KLHL23, BACE2, TSPOAP1,
GNG10, PPP2CA, BAG5, TM2D1, LAMP1, SP1, BICD2, CRYBG2, DYRK2, NUP160, CSRNP2, ERGIC3, RPL11, MAPK7, DMD, GCFC2, SSBP3, SPON2, ATP11A, CLASP1, HELLS, GPR45, TCP11, FKBP1A, PAICS,
LPAR2, STMN1, SPATA1, E2F6, LIMK1, UFM1, TLR4, ZNF41, GATA3, CPLX2, GPR173, DNAJA3, CREB1, CALR, RETREG1, RNF141, LATS1, BCAS1, IDH1, ADORA1, SDF2, ADAM30, GABRB1, ZNF22, KIF24,
ENOSF1, RGS7, LYPLA2P1, IL36R, ANG, ODF1, LIMD1, HAND2-AS1, FZR1, ANKRD2, MAP3K9, MLLT10, PTPRA, GDF15, TADA2A, SLC6A2, PDCD1, TMEM184C, CYP2R1, CCDC93, ZNHIT3, LBR, TYW2, TRGV5, TNPO2,
EIF4B, EIF4EBP2, EIF4A2, IKZF4, SMYD5, KIF25-AS1, CD46, FBXO41, BTN3A3, GDF11, MPPED1, GIGYF2, ARPC4, GPRC5C, DGKQ, ANTXR1, ABCG1, SRRM1, KIAA0408, CDC42, PML, SHANK2, BTN3A2, RNF6, B3GALT5,
SYDE1, ANKRD26, RBM15B, RPL21, TLX2, SKP2, PRKD2, FLII, DICER1, THBS3, RAD9A, ZFR2, SLC4A5, CHRNA2, PHF20, KPNA3, NT5M, SAP18, CD247, STMN3, LCAT, ARHGEF3, TMEM260, STAMBP, ZNF83,
FAM66D, MOB1A, ZNF408, CD80, MAPKAPK2, GP1BA, PGP, MMRN1, BAZ2A, FOXP3, RPN1, CHAT, BMP6, KSR1, CASP4, ZNF281, LRRC20, KCMF1, NPTXR, OR7E24, AMDHD2, HMCES, ZNF639, CLDN9, GRM8,
RBBP4, TSPAN1, SLC2A8, GFOD2, EPM2A, MTERF3, PCNA, MORF4L1, EXOG, MKKS, ASB1, RPS29, CEBPE, PLXNB1, PRUNE1, BTN2A3P, UCP3, AGBL5, LAGE3, AVP, SLC1A7, FCN3, OLAH, CR1, ZMYM2,
LIPC, H2BC12, WDR4, NFYB, ARF6, BPY2, OR7E19P, ENO3, ERMP1, PDS5B, SLC25A42, TUBB1, PCDH11Y, CFAP298, DCAF13, TCEAL4, MELTF, RUSC1, ILK, AMACR, CDC25A, TONSL, POLR2B, LINC01963, ENAH,
SYT1, IFNG, ST8SIA2, ATF2, UBE2D1, SLURP1, TGFBR1, KDM5C, TCL6, PSORS1C1, IRAK4, KCNJ14, LOC440792, TMX4, CHRD, NKX6-1, C1orf216, SUN1, NRBP1, ARID3A, PRKACG, VPS54, DONSON, TRMT1L, CHML

Set: FZD2 knockdown 96h MCF7
